Gene list: Folic acid_AsPC-1
Species: Homo sapiens
Database: Harmonizome dataset Tahoe Therapeutics Tahoe 100M Perturbation Atlas
Description: Folic acid perturbation in AsPC-1 cell line (Tahoe Therapeutics)
Set type: drug perturbation
Association: gene-drug perturbation associations by differential expression of gene following drug perturbation
Measurement: gene expression by RNA-seq

Increased expression (100):
EGFR POTEF NDRG1 IGFBP3 MAP4K4 PSD3 ADAM9 HIVEP2 ATP2B4 ASAP2 ATP2B1 FTH1 ARHGAP21 ITPRID2 ARHGAP42 SGMS2 NRIP1 BCL2L1 ABTB3 TGM2 AKAP13 PCBP2 PDLIM5 EFNA5 DPYSL2
NOS1AP SERTAD2 PIP4K2A RCOR1 KIAA0040 SEMA3C SRGAP1 PHLDA1 ERBIN VCL TMEM164 TNFRSF6B MBNL1 UBE2H ETS1 TRIO DOCK5 RAPH1 GSK3B MMP1 TSC22D2 DCBLD2 BMP6 TCF7L2 SACK1A
ABLIM1 SAMD4A ANXA11 GDA ITGA2 OXSR1 KCNK1 CORO1C ANO6 UBA6 CD44 FER IL6ST MSN EIF4G2 PICALM ESYT2 RUNX1 SRRM2 APLP2 WWC1 CAB39 FOSB NCOR2 DST
SLC5A3 ERRFI1 UACA ZFP36 AP3S1 SMAD3 TNIP1 CRIM1 GRB10 FNDC3B ABTB2 ITGA6 RAPGEF2 CEACAM1 SKIL MACF1 AHR SVIL MYADM SACK1B DGKH DDAH1 LMCD1 RICTOR GTPBP1

Decreased expression (100):
TMSB10 ARPC1A TPT1 SMURF1 BAIAP2L1 LAMB3 ARPC1B PTMA ARL6IP1 HSP90B1 CD55 VIM CALM2 HSPA5 DHRS9 PGK1 S100A10 F3 RPL37A ASPH ARID4B GAPDH HSP90AA1 FTL RAB1A
RABGEF1 RBM39 RPL23 KLK10 CANX HNRNPA2B1 RPS8 TAX1BP1 HNRNPU RPL12 TMBIM1 HMGA1 SDC4 OSBPL3 RPS13 RPL35A RPL34 ARFGEF2 RAD21 ANXA2 SQSTM1 GOLGA4 CEACAM5 B2M SLC35F3
ACTG1 RPS27A EIF1 RPL26 INPP4B LDHA MAML2 RPLP1 MTDH EIF3H EIF5B RPS24 LMO7 CD2AP TAF1D SP100 PERP RPL36A ARPC2 BZW1 PABPC1 COG5 TRA2A RPS3 LMTK2
RPL11 RSL1D1 DNAJA1 GCC2 ITGB1 KDM3A YWHAE CAP1 RAB2A CEACAM6 RPS21 TMSB4X RPL37 RPL31 PARD3 EIF3A FUT8 NAP1L1 RBM25 WSB1 EIF3E NACA S100A6 SPATS2L RPS25
